Set: Hdac4 Interactome In Striatum Of Q20 And Q140 HD Mice PMID31040226
Species: Homo sapiens
Database: Enrichr library HDSigDB Human 2021
Study: PMID:31040226
Set type: gene signatures collected for Huntington's disease research
Resource: https://www.hdinhd.org/

Genes (240):
ELAVL2, NFX1, ITPR1, RPL21, EZR, CAT, LMTK3, LRRC47, KCTD12, MCTS1, SEPTIN2, ATRX, KIF3A, AUH, CETN2, DCP1A, RAD21, PACSIN3, FER, LIMCH1, NVL, SNX27, SMARCD2, CCM2, STK25,
DNAJB11, CACNA1E, INPP5J, WASHC5, ZFR, KIF1A, STRBP, ELAVL3, RPL31, FMN2, PLPP3, SCUBE1, CCT5, TRAPPC9, WASHC2C, SEPTIN9, FXR1, CACNA1A, CAMSAP3, SCN8A, NUCKS1, AGO2, ITGB1BP1, STAU2, AP3M1,
CMTM5, RPL23A, SNRPA1, APC, SMU1, TRIO, CARMIL3, KALRN, AGO3, MYBBP1A, CDC5L, PLCB3, ASF1A, ILF2, UBR4, SEC13, UPF1, MYL4, RPS15, DNAJC2, GRIK2, TSLIG3A, PPM1G, PBRM1, TBC1D10B,
SSB, HERC2, MATR3, RSL1D1, SHISA7, PRRC2C, SIN3B, PHKB, RPL5, DDX5, CACNA1B, DDX21, LSM14A, CDIN1, HBS1L, PMCHL1, RPL3, PTK2, RBFOX3, HABP4, ELAVL4, PITPNM2, CHMP2A, DNMT1, KCNMA1,
NUFIP2, DHX57, GPR158, MAGI3, SYNJ1, GPC1, EDC3, PDCD10, TOP1, DHX30, USP9X, SRRT, USP10, SPATS2, ZNF385B, CLASP2, SYNCRIP, USP9Y, HDLBP, MTDH, UNK, RPL23, RPL24, PDCD4, PHKA1,
LRRC8A, SNPH, INPP4A, TRMT1L, DDX20, DHX9, ARHGAP23, ADGRB3, MAP3K5, PREX2, NPTX1, VPS16, TENM4, THSD7A, CACYBP, TANC2, UFL1, THBS1, DENR, OTUD4, IFT172, MAST3, KCNT1, NAGA, CACNA2D1,
AGO1, STAU1, CHD8, EIF2B2, FRY, FAM120A, TCERG1, KRIT1, TLN2, PHKG1, PMCH, RTRAF, GNL1, MAGED1, RBM39, TDRD3, CADPS, SYT6, YTHDC2, STAG1, NEMF, RABL6, DOCK11, AP3D1, ISYNA1,
DHX29, ELAVL1, PARD3, DTD1, FAM120C, ARID4B, SHOC2, SPATS2L, NWD2, KPNA3, RAPGEF2, PI4KA, SPR, FMR1, EIF5B, WRNIP1, GPRIN3, PPIB, DIP2B, EIF5, SAFB, OPHN1, CASK, ACAD10, UBAP2L,
RNF103-CHMP3, TOP3B, PSD3, SYT3, NAA15, RPL36, FCHO2, ABI3, CDAN1, HMGB1, TNKS, SCAF8, MADD, NGEF, TMEM94, IGSF9B, KHSRP, ILF3, PRRC2A, WASHC2A, LARP7, TTC7B, TNRC6B, CLMN, RPL14,
CHMP3, RDX, ATXN2L, PMCHL2, HDAC4, NPTXR, ATP6V1G2, BTBD10, LRRC8B, NPTX2, RCC2, TOP2B, HNRNPL, DMXL1, HNRNPK
